# CPC013 MCF7 6H-prestw-550-10.0

Organism: Homo sapiens
Source: Enrichr library LINCS L1000 Chem Pert
Set type: genes differentially expressed after treatment with a drug or compound
Resource: https://clue.io/

Up-regulated or higher (98):
- BNC2 (basonuclin zinc finger protein 2)
- ADH5 (alcohol dehydrogenase 5 (class III), chi polypeptide)
- SLC30A10 (solute carrier family 30 member 10)
- CCR3 (C-C motif chemokine receptor 3)
- BTN3A3 (butyrophilin subfamily 3 member A3)
- PODXL (podocalyxin like)
- KIRREL1 (kirre like nephrin family adhesion molecule 1)
- RFX1 (regulatory factor X1)
- EP300 (EP300 lysine acetyltransferase)
- SIKE1 (suppressor of IKBKE 1)
- TRAK2 (trafficking kinesin protein 2)
- SH3BP5 (SH3 domain binding protein 5)
- ERLIN1 (ER lipid raft associated 1)
- SLC38A7 (solute carrier family 38 member 7)
- APEH (acylaminoacyl-peptide hydrolase)
- ANKRA2 (ankyrin repeat family A member 2)
- CRKL (CRK like proto-oncogene, adaptor protein)
- PLXNB1 (plexin B1)
- FH (fumarate hydratase)
- ATP5F1D (ATP synthase F1 subunit delta)
- SSTR3 (somatostatin receptor 3)
- SRPK3 (SRSF protein kinase 3)
- SPPL2B (signal peptide peptidase like 2B)
- HSPH1 (heat shock protein family H (Hsp110) member 1)
- HNRNPAB (heterogeneous nuclear ribonucleoprotein A/B)
- MELK (maternal embryonic leucine zipper kinase)
- IGHM (immunoglobulin heavy constant mu)
- SQLE (squalene epoxidase)
- CEP76 (centrosomal protein 76)
- AKAP9 (A-kinase anchoring protein 9)
- DBH (dopamine beta-hydroxylase)
- EPS8 (EGFR pathway substrate 8, signaling adaptor)
- TLCD3A (TLC domain containing 3A)
- MBNL2 (muscleblind like splicing regulator 2)
- SPACA9 (sperm acrosome associated 9)
- DMAC2L (distal membrane arm assembly component 2 like)
- AKR1B1 (aldo-keto reductase family 1 member B)
- GAS2 (growth arrest specific 2)
- ATP6V1E1 (ATPase H+ transporting V1 subunit E1)
- ASMTL (acetylserotonin O-methyltransferase like)
- BAX (BCL2 associated X, apoptosis regulator)
- HERC6 (HECT and RLD domain containing E3 ubiquitin protein ligase family member 6)
- CD81 (CD81 molecule)
- AASS (aminoadipate-semialdehyde synthase)
- CNPY2 (canopy FGF signaling regulator 2)
- BSPRY (B-box and SPRY domain containing)
- LAP3 (leucine aminopeptidase 3)
- RFPL2 (ret finger protein like 2)
- PLXDC1 (plexin domain containing 1)
- DICER1 (dicer 1, ribonuclease III)
- HSP90B1 (heat shock protein 90 beta family member 1)
- MAIP1 (matrix AAA peptidase interacting protein 1)
- FSD1 (fibronectin type III and SPRY domain containing 1)
- SLC3A2 (solute carrier family 3 member 2)
- KLHL21 (kelch like family member 21)
- ERC2 (ELKS/RAB6-interacting/CAST family member 2)
- NREP (neuronal regeneration related protein)
- APBB2 (amyloid beta precursor protein binding family B member 2)
- CDHR1 (cadherin related family member 1)
- AMT (aminomethyltransferase)
- PTK2B (protein tyrosine kinase 2 beta)
- PKP3 (plakophilin 3)
- ASRGL1 (asparaginase and isoaspartyl peptidase 1)
- RETREG2 (reticulophagy regulator family member 2)
- ZNF586 (zinc finger protein 586)
- AMZ2 (archaelysin family metallopeptidase 2)
- C3 (complement C3)
- ANKRD12 (ankyrin repeat domain 12)
- PLP1 (proteolipid protein 1)
- CHMP1B (charged multivesicular body protein 1B)
- CLN3 (CLN3 lysosomal/endosomal transmembrane protein, battenin)
- SNHG20 (small nucleolar RNA host gene 20)
- DTL (denticleless E3 ubiquitin protein ligase adapter)
- SYNGR3 (synaptogyrin 3)
- CYLD (CYLD lysine 63 deubiquitinase)
- AP2S1 (adaptor related protein complex 2 subunit sigma 1)
- CPD (carboxypeptidase D)
- PRPF18 (pre-mRNA processing factor 18)
- STIMATE (STIM activating enhancer)
- ALDOB (aldolase, fructose-bisphosphate B)
- GPR22 (G protein-coupled receptor 22)
- ERGIC3 (ERGIC and golgi 3)
- CCR9 (C-C motif chemokine receptor 9)
- FGF5 (fibroblast growth factor 5)
- APOE (apolipoprotein E)
- SLC22A1 (solute carrier family 22 member 1)
- C12orf43 (chromosome 12 open reading frame 43)
- DSG2 (desmoglein 2)
- MBNL1 (muscleblind like splicing regulator 1)
- ELAVL1 (ELAV like RNA binding protein 1)
- LOXL1 (lysyl oxidase like 1)
- C5 (complement C5)
- TMEM258 (transmembrane protein 258)
- PLXNA1 (plexin A1)
- UTP25 (UTP25 small subunit processome component)
- ARHGEF3 (Rho guanine nucleotide exchange factor 3)
- PRR5 (proline rich 5)
- PLS3 (plastin 3)

Down-regulated or lower (83):
- HLA-DRA (major histocompatibility complex, class II, DR alpha)
- DCAF8 (DDB1 and CUL4 associated factor 8)
- PDE4DIP (phosphodiesterase 4D interacting protein)
- CDC14B (cell division cycle 14B)
- NALF2 (NALCN channel auxiliary factor 2)
- TBC1D13 (TBC1 domain family member 13)
- EIF5A (eukaryotic translation initiation factor 5A)
- BCAP29 (B cell receptor associated protein 29)
- SPAG7 (sperm associated antigen 7)
- LPCAT4 (lysophosphatidylcholine acyltransferase 4)
- TRAPPC6A (trafficking protein particle complex subunit 6A)
- APMAP (adipocyte plasma membrane associated protein)
- DCP1A (decapping mRNA 1A)
- ZZEF1 (zinc finger ZZ-type and EF-hand domain containing 1)
- NAV2 (neuron navigator 2)
- BBIP1 (BBSome interacting protein 1)
- ARHGAP33 (Rho GTPase activating protein 33)
- HBB (hemoglobin subunit beta)
- CEP57 (centrosomal protein 57)
- COMT (catechol-O-methyltransferase)
- TMCO1 (transmembrane and coiled-coil domains 1)
- KLHL22 (kelch like family member 22)
- CCDC40 (coiled-coil domain 40 molecular ruler complex subunit)
- IGFBP2 (insulin like growth factor binding protein 2)
- COPS7B (COP9 signalosome subunit 7B)
- COPB2 (coat protein complex I subunit beta 2)
- GPD2 (glycerol-3-phosphate dehydrogenase 2)
- CNOT8 (CCR4-NOT transcription complex subunit 8)
- YRDC (yrdC N6-threonylcarbamoyltransferase domain containing)
- ZSCAN16 (zinc finger and SCAN domain containing 16)
- PDIA6 (protein disulfide isomerase family A member 6)
- PLSCR1 (phospholipid scramblase 1)
- TMEM230 (transmembrane protein 230)
- HFE (homeostatic iron regulator)
- TACC2 (transforming acidic coiled-coil containing protein 2)
- ETF1 (eukaryotic translation termination factor 1)
- FBXO11 (F-box protein 11)
- CAPNS1 (calpain small subunit 1)
- IGSF3 (immunoglobulin superfamily member 3)
- CCR1 (C-C motif chemokine receptor 1)
- HNRNPL (heterogeneous nuclear ribonucleoprotein L)
- ATP2A3 (ATPase sarcoplasmic/endoplasmic reticulum Ca2+ transporting 3)
- CD24 (CD24 molecule)
- MPP3 (MAGUK p55 scaffold protein 3)
- IGFBP1 (insulin like growth factor binding protein 1)
- CD3G (CD3 gamma subunit of T-cell receptor complex)
- CCDC33 (coiled-coil domain containing 33)
- ZYX (zyxin)
- ZNHIT2 (zinc finger HIT-type containing 2)
- ALPL (alkaline phosphatase, biomineralization associated)
- FUBP1 (far upstream element binding protein 1)
- ASS1 (argininosuccinate synthase 1)
- CPNE3 (copine 3)
- CALU (calumenin)
- HPCAL4 (hippocalcin like 4)
- KLK13 (kallikrein related peptidase 13)
- CD164 (CD164 molecule)
- ZNF79 (zinc finger protein 79)
- ZSCAN18 (zinc finger and SCAN domain containing 18)
- LRRC15 (leucine rich repeat containing 15)
- ZNHIT3 (zinc finger HIT-type containing 3)
- KCNJ16 (potassium inwardly rectifying channel subfamily J member 16)
- ADAMTS7 (ADAM metallopeptidase with thrombospondin type 1 motif 7)
- IL1R1 (interleukin 1 receptor type 1)
- ZNF787 (zinc finger protein 787)
- ZNF362 (zinc finger protein 362)
- CASP10 (caspase 10)
- CALM1 (calmodulin 1)
- ASMT (acetylserotonin O-methyltransferase)
- EYA2 (EYA transcriptional coactivator and phosphatase 2)
- ZSCAN12 (zinc finger and SCAN domain containing 12)
- GPR161 (G protein-coupled receptor 161)
- TRIO (trio Rho guanine nucleotide exchange factor)
- ASAP3 (ArfGAP with SH3 domain, ankyrin repeat and PH domain 3)
- ZNF783 (zinc finger protein 783)
- NRCAM (neuronal cell adhesion molecule)
- ENPP1 (ectonucleotide pyrophosphatase/phosphodiesterase 1)
- COPS8 (COP9 signalosome subunit 8)
- GRM5 (glutamate metabotropic receptor 5)
- ARID5B (AT-rich interaction domain 5B)
- DECR2 (2,4-dienoyl-CoA reductase 2)
- H2BC5 (H2B clustered histone 5)
- ZNHIT6 (zinc finger HIT-type containing 6)
